Set: BRD-K03449891_foretinib_HA1E_24_h_3.33_um
Species: Homo sapiens
Database: Harmonizome dataset LINCS L1000 CMAP Signatures of Differentially Expressed Genes for Small Molecules
Set type: small molecule perturbation
Association: gene-small molecule associations by differential expression of gene following small molecule perturbation
Measurement: gene expression by L1000 assay

Increased expression (54):
- 1060P11.3
- ACAT2 (acetyl-CoA acetyltransferase 2)
- ADH1B (alcohol dehydrogenase 1B (class I), beta polypeptide)
- ADIRF (adipogenesis regulatory factor)
- ALDH3A2 (aldehyde dehydrogenase 3 family member A2)
- ALDH5A1 (aldehyde dehydrogenase 5 family member A1)
- ANGPTL2 (angiopoietin like 2)
- ANXA10 (annexin A10)
- ARMCX1 (armadillo repeat containing X-linked 1)
- C4BPA (complement component 4 binding protein alpha)
- CBR3 (carbonyl reductase 3)
- CEBPD (CCAAT enhancer binding protein delta)
- CHAC1 (ChaC glutathione specific gamma-glutamylcyclotransferase 1)
- CTSK (cathepsin K)
- DEPP1 (DEPP autophagy regulator 1)
- DUSP6 (dual specificity phosphatase 6)
- EMP2 (epithelial membrane protein 2)
- FABP4 (fatty acid binding protein 4)
- FDFT1 (farnesyl-diphosphate farnesyltransferase 1)
- FGFR2 (fibroblast growth factor receptor 2)
- FST (follistatin)
- GPNMB (glycoprotein nmb)
- GPX4 (glutathione peroxidase 4)
- GREM1 (gremlin 1, DAN family BMP antagonist)
- GRN (granulin precursor)
- HMOX1 (heme oxygenase 1)
- HSD17B2 (hydroxysteroid 17-beta dehydrogenase 2)
- ID4 (inhibitor of DNA binding 4)
- IRS1 (insulin receptor substrate 1)
- LDLR (low density lipoprotein receptor)
- LIMCH1 (LIM and calponin homology domains 1)
- MATN2 (matrilin 2)
- MEIS2 (Meis homeobox 2)
- MID1 (midline 1)
- MPDZ (multiple PDZ domain crumbs cell polarity complex component)
- NAV2 (neuron navigator 2)
- NKG7 (natural killer cell granule protein 7)
- NUPR1 (nuclear protein 1, transcriptional regulator)
- PIR (pirin)
- PPARG (peroxisome proliferator activated receptor gamma)
- PRKCQ (protein kinase C theta)
- PTK2B (protein tyrosine kinase 2 beta)
- PTPRK (protein tyrosine phosphatase receptor type K)
- RADX (RPA1 related single stranded DNA binding protein, X-linked)
- RNF128 (ring finger protein 128)
- SCD (stearoyl-CoA desaturase)
- SERPINF1 (serpin family F member 1)
- SLC38A1 (solute carrier family 38 member 1)
- SNN (stannin)
- SNX11 (sorting nexin 11)
- SQSTM1 (sequestosome 1)
- TFAP2A (transcription factor AP-2 alpha)
- TMT1A (thiol methyltransferase 1A)
- USP6NL (USP6 N-terminal like)

Decreased expression (43):
PDIA4, TMED9, VCAN, GLIPR1, SINHCAF, PRPF4, COL9A3, SLC26A2, SLC35F2, MAP7, BNIP3, AMD1, IER3, GOLT1B, UAP1, ALDH1A1, MAGEA6, YWHAE, PLOD2, UGDH, PHLDA2, BLVRA, TUBB2A, TCN1, FAS,
CPD, PLAT, LTF, GOLM1, ME2, CXCL1, MAGEA3, PCNA, P4HA2, SEPTIN11, AK4, LCN2, CXCL8, TBC1D4, KRT14, PDZK1IP1, KRT10, CLIC4
